Silenced gene: B4GALT7
Species: Homo sapiens
Database: CM4AI KOLF21J CRISPRi Gene Perturbation Atlas, Harmonizome

Up-regulated genes (256):
ZNF519 UBL4B LRRC56 SAMD13 PPP1R7 HSD11B1 GASK1B C11orf96 HNF4A TEX19 ABCA8 NINJ1 NPDC1 SPI1 TTLL8 IL31RA CYB5R3 H4C14 CD1C SLC17A8 ATP13A5 FYB1 LDLRAD2 GNAT1 SHC1
KISS1 POU4F3 NDUFS4 LRRC3B GOLGA8K DYNLRB2 ABCB1 C5orf58 LCN9 IL2RB OR9A4 AGAP2 PCDHA8 C11orf16 CD19 NDUFA8 PENK CXCR6 LYPLA2 TREX2 NATD1 MZB1 GAL MEIKIN SERPINB8
SULT2A1 GOLGA8B HTD2 POU3F2 DYRK3 CYB5R2 SCN10A CLIC1 CMTM5 NRN1 A3GALT2 PDE7B ST6GALNAC2 CPNE6 LRRC71 SCN2B SLC4A1 ELAVL4 PIWIL3 MUC17 MEX3D CABP5 VASH1 SLC25A47 SLC37A2
IL12B PBOV1 SP3 RBMS3 UTS2 PTPN20 STING1 CREBRF LHX3 TPM4 SVIL PATE2 CD5 GFAP CPLX1 PEX11A ALPK2 TPPP3 TMCO2 PRG3 HHIPL2 HIGD1C THY1 PON1 ALX4
MYPN FOXA2 RFTN2 TMEM126B GATA3 CALR3 MCEE TMBIM1 C2CD2L HOXB3 RBM15B HTR1B KLHL6 PCDHB13 HPCAL4 RPS4X MISP BSCL2 ESPNL KRTAP4-1 RSBN1 ADAT3 C11orf87 PCDHGA3 DUSP5
ATP6V1G1 PNLIP OR52N5 SKAP2 SPATA31F3 MCMDC2 ZNF322 ARHGDIB CINP IGBP1 NLRP3 FAM124B PDIA2 ZMPSTE24 TECTA KLF1 EPGN CLPS CRBN IGF2BP1 SLC2A5 DDI1 LTB4R2 ECM1 CD80
NPAP1 OOSP1 FOXR1 TRO OR1L8 C7orf57 DNER DDC GDAP2 NPNT SLC1A2 DNAI2 HES5 S100B KCNMB1 CPA2 SCNN1G H2AZ1 PEAR1 TRPM2 RPL3L S100A1 GPX1 ZNF318 LCT
LY6S TBX10 NBPF11 PTGDR2 ITIH3 TMPRSS12 GUCY2D TYW2 ALDH3A1 LMOD2 TMPRSS13 CER1 COX7B2 HDAC10 LAMTOR5 PSMD8 DES OLFM4 KCNJ15 SPACA7 DNAJC11 AIF1 PTGER2 HNRNPA1 PTMS
H2BW1 PRDM13 EPX OOSP4B RFLNB PRR35 CSNK2A3 CELF3 CHML SERINC4 SRGN CLIP4 HES3 C7orf33 FAM156B B4GALNT2 ATOH7 LYSMD4 OR5A1 ATP6V0D2 CALM3 RGPD5 NUGGC MS4A5 CYP27B1
DCDC1 TERB1 MUCL1 RAB13 ACTB SCN4A TMEM229A BRD4 AKR1C8 CHRND SLC38A8 NBPF10 UNC93A ZNF366 FBXO15 ZNF726 CYSLTR1 DMRT1 ARHGAP15 TNFRSF19 PXDN CCDC120 OR6A2 RAX ATP2B3
C2CD2 PPP1R35 ANXA8 KCNE1 IL6 CMPK2
